# LJP009 MCF7 24H-CH5424802-10

Organism: Homo sapiens
Source: Enrichr library LINCS L1000 Chem Pert
Set type: genes differentially expressed after treatment with a drug or compound
Resource: https://clue.io/

Up-regulated or higher (97):
- KRT14 (keratin 14)
- SETBP1 (SET binding protein 1)
- NSDHL (NAD(P) dependent 3-beta-hydroxysteroid dehydrogenase NSDHL)
- ADM (adrenomedullin)
- UCP2 (uncoupling protein 2)
- EIF4EBP1 (eukaryotic translation initiation factor 4E binding protein 1)
- S100A2 (S100 calcium binding protein A2)
- MAN1A1 (mannosidase alpha class 1A member 1)
- SDCBP (syndecan binding protein)
- S100A7 (S100 calcium binding protein A7)
- AKAP8L (A-kinase anchoring protein 8 like)
- APOD (apolipoprotein D)
- RND3 (Rho family GTPase 3)
- KYNU (kynureninase)
- DEFB1 (defensin beta 1)
- UFM1 (ubiquitin fold modifier 1)
- MARCKS (myristoylated alanine rich protein kinase C substrate)
- TRD (T cell receptor delta locus)
- ADAMTS1 (ADAM metallopeptidase with thrombospondin type 1 motif 1)
- ADRB2 (adrenoceptor beta 2)
- ZIC1 (Zic family zinc finger 1)
- LCN2 (lipocalin 2)
- AXIN1 (axin 1)
- TGFBR3 (transforming growth factor beta receptor 3)
- NR1D2 (nuclear receptor subfamily 1 group D member 2)
- DARS1 (aspartyl-tRNA synthetase 1)
- XIST (X inactive specific transcript)
- GDF15 (growth differentiation factor 15)
- MTSS1 (MTSS I-BAR domain containing 1)
- PDCD4 (programmed cell death 4)
- DDIT4 (DNA damage inducible transcript 4)
- PPIC (peptidylprolyl isomerase C)
- PLIN2 (perilipin 2)
- S100A8 (S100 calcium binding protein A8)
- PIP5K1B (phosphatidylinositol-4-phosphate 5-kinase type 1 beta)
- KRT5 (keratin 5)
- LAMB1 (laminin subunit beta 1)
- KLF4 (KLF transcription factor 4)
- SRPX (sushi repeat containing protein X-linked)
- GSE1 (Gse1 coiled-coil protein)
- KRT23 (keratin 23)
- OGA (O-GlcNAcase)
- UGCG (UDP-glucose ceramide glucosyltransferase)
- PSAT1 (phosphoserine aminotransferase 1)
- TRDV3 (T cell receptor delta variable 3)
- IFI27 (interferon alpha inducible protein 27)
- YES1 (YES proto-oncogene 1, Src family tyrosine kinase)
- P2RX5 (purinergic receptor P2X 5)
- AQP3 (aquaporin 3 (Gill blood group))
- JUND (JunD proto-oncogene, AP-1 transcription factor subunit)
- TSPAN13 (tetraspanin 13)
- DDX21 (DExD-box helicase 21)
- S100P (S100 calcium binding protein P)
- TBC1D9 (TBC1 domain family member 9)
- ACAA1 (acetyl-CoA acyltransferase 1)
- LY6D (lymphocyte antigen 6 family member D)
- MT1X (metallothionein 1X)
- PHGDH (phosphoglycerate dehydrogenase)
- RARRES1 (retinoic acid receptor responder 1)
- CYP1B1 (cytochrome P450 family 1 subfamily B member 1)
- PALLD (palladin, cytoskeletal associated protein)
- DKK1 (dickkopf Wnt signaling pathway inhibitor 1)
- BACE2 (beta-secretase 2)
- MAP1B (microtubule associated protein 1B)
- FLRT2 (fibronectin leucine rich transmembrane protein 2)
- CKAP4 (cytoskeleton associated protein 4)
- CLIC3 (CLIC family member 3)
- IGKC (immunoglobulin kappa constant)
- RAB2A (RAB2A, member RAS oncogene family)
- G0S2 (G0/G1 switch 2)
- BNIP3L (BCL2 interacting protein 3 like)
- STMN2 (stathmin 2)
- SQSTM1 (sequestosome 1)
- VLDLR (very low density lipoprotein receptor)
- BTG1 (BTG anti-proliferation factor 1)
- HDAC9 (histone deacetylase 9)
- ASPH (aspartate beta-hydroxylase)
- MT1G (metallothionein 1G)
- FABP4 (fatty acid binding protein 4)
- ZFP36L2 (ZFP36 like 2 zinc finger CCCH-type)
- OAT (ornithine aminotransferase)
- ASNS (asparagine synthetase (glutamine-hydrolyzing))
- GZMB (granzyme B)
- NKX3-1 (NK3 homeobox 1)
- PIP (prolactin induced protein)
- GZMH (granzyme H)
- CXCL14 (C-X-C motif chemokine ligand 14)
- CACNA1A (calcium voltage-gated channel subunit alpha1 A)
- PSD3 (pleckstrin and Sec7 domain containing 3)
- DUSP4 (dual specificity phosphatase 4)
- SMAD3 (SMAD family member 3)
- RHOB (ras homolog family member B)
- RCN1 (reticulocalbin 1)
- CFTR (CF transmembrane conductance regulator)
- HES1 (hes family bHLH transcription factor 1)
- TSKU (tsukushi, small leucine rich proteoglycan)
- IFIT5 (interferon induced protein with tetratricopeptide repeats 5)

Down-regulated or lower (41):
ABCA3, ABCB6, AKAP13, AMDHD2, ANPEP, ANXA6, BDH1, CAPN1, CNN1, COL3A1, CP, CXCL3, CXCL8, DDR1, DMD, FKBP10, GRWD1, GTF2H4, HEBP1, HMG20B, HPGD, IGFBP2, ILK, KIF20A, LIG1,
LOC100505650, MUC1, NT5DC2, P4HTM, PCNA, PDLIM5, PXMP2, RAMP1, REG1A, SDC2, SFTPB, SPARC, TBL1X, TSPAN4, TYMS, UTP14A
